Mir-141 Il-13-Induced Mucus Production GSE162696 1
Homo sapiens, Enrichr library RNAseq Automatic GEO Signatures Human

Study: GSE162696
Set type: genes differentially expressed between conditions of a GEO RNA-seq study

Up-regulated or higher (250):
AC003002.4, AC004985.12, AC037459.4, AC084219.2, ACOT7, ACY1, ADAMTSL5, ADCY2, AF111168.1, AGPAT2, ALKBH6, ANXA8, ANXA8L1, APC2, APRT, ATF6B, ATP8B3, BCAM, BFSP1, BHLHE40, BMS1P2, BMS1P8, BTBD2, C1QTNF3-AMACR, CABP4,
CARM1, CCNA1, CD81, CDHR1, CDK11B, CDRT4, CENPP, CFAP68, CHID1, CKB, CLNS1A, CPS1, CRIP2, CRTAP, CSAD, CUEDC2, CYP2D7, CYYR1, DDB2, DDOST, DDX12P, DNAJC4, DSC3, DUX4L51, DZIP1,
EBPL, EFEMP1, EHMT2, EIF3F, EIF3H, EIF3L, EMG1, EML3, ENG, EPHA2, ERI3, ESPN, EVI5L, EVL, FAM153CP, FBLN1, FLT3LG, FRMD4B, GAA, GAMT, GBP6, GPR132, GRIPAP1, GRN, GTF2IRD1P1,
HCFC1R1, HDAC10, HMG20A, HSF1, HSPB1, ICAM5, IER5, IGFBP2, IGFBP4, IL20RB, IMPDH2, INO80B-WBP1, INTS6L, ISY1-RAB43, ISYNA1, JAZF1, KCNN2, KCTD1, KLC3, KRT16, KRT19, KRT5, KRT6A, KRT6C, KRTCAP2,
LETMD1, LGALS3BP, LHX6, LPAR4, LRRC75A, LSM2, LSM4, MECR, MIR1915HG, MMP13, MMP28, MOSPD3, MPV17, MROH7, MST1P2, MYO18A, NBDY, NBPF25P, NCBP2, NPEPL1, NPIPA1, NPM3, NUP42, NXF1, OST4,
OTUD1, P2RX6, PABPC1, PABPC3, PABPC4, PABPN1, PAK6, PBX2, PCDHB6, PCDHGA8, PDLIM1, PEMT, PHKG1, PHYHIP, PIWIL4, PLCH2, PLD3, PLTP, PODNL1, POLD4, POLR1D, PPAN-P2RY11, PPIE, PPIL3, PPP1R13L,
PPT2, PRKCSH, RAB13, RAB7B, RARG, RBCK1, RCL1, REEP4, REP15, RFXANK, RIN1, RIPK4, RP11-408P14.1, RP11-426L16.10, RP11-514P8.6, RP11-597D13.7, RP11-824M15.3, RP3-337H4.6, RP3-342P20.2, RP4-539M6.19, RP4-669L17.8, RP5-1022E24.6, RPL10A, RPL12, RPL13,
RPL17, RPL22L1, RPL24, RPL26L1, RPL28, RPL29, RPL3, RPL32P29, RPL5P30, RPL6, RPS15, RPS19, RPS2, RPS2P55, RPS8, RTN2, RWDD4, S100A11, SAMD1, SAMD9, SCX, SDC1, SERPINB5, SH3BP1, SHARPIN,
SHF, SHISA5, SIAH2, SIRPAP1, SLC10A3, SLC1A3, SLC25A28, SLC38A5, SNRPB2, SOX12, SOX7, SRM, SSH3, SSR4P1, ST6GALNAC2, SUGP1, SUMF2, SYTL1, TAF15, TBX1, TEN1-CDK3, TENM2, THBD, TMED7-TICAM2, TMED9,
TMEM134, TMEM150A, TMEM191B, TMEM198B, TOMM7, TRAF7, TRMT112, TWIST2, TXNIP, UBXN1, UGT1A4, UGT1A6, UNC5B, USF2, WBP1, WDR59, WDR83OS, WNT10A, YBX3, ZNF385A, ZNF408, ZNF488, ZNF501, ZNF580, ZNF581

Down-regulated or lower (250):
ABCA10, AC069368.3, AC127070.1, ACAP2, AFF1, AFF4, AGO2, AKR1C7P, AMPD3, ANKRD12, ANKRD52, APC, APPL1, ARFGEF2, ARFGEF3, ARHGAP12, ARHGAP26, ARHGAP5, ARHGEF12, ARID2, ARL5A, ASXL2, ATG2B, ATP13A3, ATP2B1,
ATP6V1C2, ATXN1L, AVL9, BAZ2B, BEND7, BIRC3, BRPF3, CARNMT1, CCT8P1, CD2AP, CDYL, CELF2, CEMIP2, CEP350, CFLAR, CHAMP1, CILK1, CLDN12, CLTC, CREBBP, CTB-52I2.4, CUL5, CYP2A6, DDI2, DDX3X,
DENND1B, DICER1, DLAT, DND1, DOCK9, DOP1A, DPP8, ELK4, ENPP3, EPB41L5, EPHA10, ETV1, EVI5, FAM169A, FAM199X, FAM221A, FAM91A1, FBXO28, FBXO30, FHIP1A, FNIP1, FRK, FRS2, GEM, GIN1,
GOLGA3, GPR180, HINT3, HIPK2, HOOK3, IGKV1OR-2, IMPA1, INO80D, IQGAP1, IREB2, IRS2, ITGB8, ITM2C, ITSN2, KDM3B, KIAA0232, KIF2A, KIF5B, KLHL42, KMT2C, KPNA3, KRAS, LANCL3, LCOR, LIG4,
LMBRD2, LONRF3, LPGAT1, LRP6, LY75-CD302, LYN, MAN1A2, MAP1B, MAP3K2, MED13, MEGF9, MEIS3P1, MEIS3P2, MGAT4A, MIB1, MID2, MIER1, MIER3, MIGA1, MPV17L, MTMR6, MYO1D, MYO5B, NAV2, NCOA2,
NEK7, NFIB, NIPBL, NSFP1, NUFIP2, OGDHL, OR7E38P, OSBPL8, PAFAH1B1, PARP8, PBRM1, PDPK1, PDZD8, PGM2L1, PHACTR2, PHTF2, PIP5K1B, PLEKHD1, PLEKHG1, PODXL, POMK, PPM1B, PPM1D, PPP1CB, PPP1R1C,
PPP1R9A, PPP4R2, PRKAA1, PRR14L, PRRC1, PSMC1P1, PTBP3, PTPRJ, PUS7L, RANBP2, RAPGEF1, RAPGEF2, RAPGEF6, RAPH1, RC3H1, RC3H2, RGPD8, RHOB, RICTOR, RNASE7, RNF19A, RO60, RP11-449H3.3, RP11-45M22.4, RP11-887P2.3,
RPS6KA3, RUNX1, RYBP, SCOC, SEC16A, SECISBP2L, SESTD1, SETD7, SETX, SFT2D2, SH3BP4, SHLD3, SHROOM3, SLAIN1, SLC25A24, SLC25A30, SLC30A7, SLC67A2, SLFN5, SMG1, SNTB2, SNX16, SOD2, SON, SPAST,
SPOPL, SPPL2A, SPTY2D1, STRN, SUCO, SUZ12, SYDE2, SYNJ2BP, SYTL2, TADA2B, TAOK1, TET2, TET3, TLK1, TM6SF1, TMED8, TMEM106B, TMEM170A, TMEM178B, TMEM181, TNPO1, TNRC6B, TNRC6C, TRAPPC10, TRIP12,
TRRAP, UBA2, UBE2W, UBE3A, UBE4A, UBTD2, UEVLD, UHMK1, USP24, USP32, VCPIP1, VPS13C, WASHC4, XIAP, XPO4, XXBAC-BPG116M5.17, YTHDF3, ZBED6, ZC3H12C, ZDHHC20, ZFHX3, ZFX, ZFY, ZNF292, ZNF460
